Gene list: TRIM28_knockout_303_GSE32224
Species: Homo sapiens
Database: Harmonizome dataset GEO Signatures of Differentially Expressed Genes for Kinase Perturbations
Study: GSE32224
Link: http://www.ncbi.nlm.nih.gov/geo/query/acc.cgi?acc=GSE32224
Set type: kinase perturbation
Association: gene-kinase associations by differential expression of gene following perturbation of kinase
Measurement: gene expression by microarray

Increased expression (300):
OTUD1 FYN MED23 RAB3GAP2 WBP2 PTPN6 DOP1B TRPT1 SIT1 SENP2 OSBPL3 VPS28 CCSER2 ACADM ETNK1 CERS4 HELZ ARHGAP25 DDT CAMSAP2 DMWD CCDC22 NDRG1 EPG5 ICOS
SLC37A3 NAXE RNF169 PLEKHM1 HINT2 FOXO1 ZNF48 LEMD2 ZBTB4 MBD1 TP53BP2 EGR2 DAZAP2 OSBPL1A MAML1 TLE4 IL17RA MCU DCAF11 IP6K2 TMEM87B DNAJC7 OS9 DHX34 UPK1B
SMIM14 FLOT2 IFI16 VPS37B PLXDC2 ESS2 TSPYL4 EPC1 TPST2 NSD3 EPB41 ADAR EDEM1 LPIN1 IER5 MORC2 MTMR4 PDCD1 ATXN10 BLTP3B B4GALT1 IQSEC1 PGPEP1L GGT5 SH2D1A
BACH1 RETREG1 ZNF426 GARIN5A GNAI2 AP1M1 CRLF2 NEB G3BP2 QPRT CTHRC1 SNX20 ZFP36 CDC25B LGALS8 CTIF ZNF704 LEPROTL1 MED13 HEATR5B WDFY1 CD200 AKR1B10 LIME1 ATF7IP
TMEM134 FAABTP DAD1 SENP7 BRD1 C2CD5 HVCN1 NR4A2 SP1 TENT5C SCYL1 WIPF1 PRMT2 RPRD2 MOB3A SEPTIN6 JAK1 INSIG2 IFNAR2 CABLES1 CAMK4 WAS CCNDBP1 TRIM24 FGFR2
DCTN4 GALNT6 TCAP DOCK5 LY6E BTG2 SLC35E2B GRIN3B FBXW4 RAP2A SLC25A11 CSNK1G1 VPS54 ZNF551 IK CYP2E1 PNCK ANXA5 PACSIN1 HSD17B4 WWP2 VRK3 AFMID THEMIS SMAP2
SH3KBP1 DUSP2 IGDCC4 CD1D PLEKHM2 KCTD20 DHX30 CNPY4 VPS45 ZBTB38 SLC14A1 MTFR1L SLX4 IGF1R STAT5B CD82 RRAD SNX33 DISP1 MFAP1 FUCA1 ANKRD44 NMB CDC26 BLCAP
RHOF NDFIP1 KLHL22 ZC3H11A ABI1 PTPRA TAB2 MTMR12 PRKX EPS15L1 AP3B1 VARS2 RAC2 MAP3K1 ADIPOR2 CYB561A3 BNIPL IFNGR2 RAB1B CAMK1 CATSPER2 TJAP1 EPCAM NDUFA13 ECI2
FMNL3 PPP1CB CAMK2D MAGEA11 ERCC1 RIPOR2 GLCCI1 TSPAN13 BORCS8 MBTPS1 ZYX BCL6 MGST2 CLIP2 PPIL2 CYP1A2 MBLAC1 CAMKK1 KCNMB4 NCOA2 SLC1A4 LRRFIP1 ABCA5 PCMTD1 CYP4F2
NGDN TMEM43 ALKBH4 IP6K1 ARHGAP35 REST MAPK7 GRB2 ATRIP CERS6 GABRA1 RAB18 REP15 CABIN1 SCML4 NBR1 LTA RASSF1 RAB27B TALDO1 GBA2 SNW1 RASA3 WDR81 GSDMD
BRAF YIPF2 TRIP4 ABRAXAS2 ARMC7 TSR3 ETS1 ACVR1C M1AP ARPC1B F12 ATP5PO ATP6V0A2 SH3RF1 SLC35F6 PSME1 GRAMD1A TWF2 UCN2 MGAT5 DDIT4 ZNF579 BAIAP2L1 AKIRIN1 DNM2
UTRN STAT2 LMCD1 OPLAH PPP1R37 B3GNT7 TUFT1 ZNF385B CBX4 ZC3H6 CDS2 CDR2L MAN1A1 PXN HADHA ZNF414 KCNF1 WBP1 DDX5 SERINC1 FGD3 KCTD12 SQSTM1 FRMD8 ACOX1

Decreased expression (300):
UBL4B, DPH5, KIAA1549L, SRSF9, POF1B, TRUB1, YTHDF2, PCDHGA4, TFDP1, CRTAP, PPP1R1C, KRT26, CRISP1, MCMBP, LOC100130301, TRPM8, PPAT, MSH6, RRM1, PRIM1, OTUD6B, TRABD2B, MAPK1IP1L, TRIP13, DRD1,
CIMIP2A, MYO5A, CASP2, SCAF11, UCHL5, RALGPS2, CKS2, TNPO1, RFC1, HSPA14, CHEK1, PPM1B, NXNL1, ZNF770, RBBP6, PA2G4, SLX4IP, TERB2, PRELID2, XKRX, GPR61, GRSF1, SPATA19, DNAH6, NAALADL2,
STX17, TUBGCP4, ANGEL2, SPATA16, SKP2, SINHCAF, CFAP298, CNKSR3, DNAJA2, MYO3A, RABEPK, RIOX1, RETNLB, UHRF1, KCNMA1, AMER1, VCF1, FABP7, PPID, METRN, CDC7, FH, WDR3, TUBB, EIF2S2,
NTF3, OR52K2, DEK, PLK4, DDX49, TSSC4, CALML3, GASK1B, USP1, PTGER2, OR56A3, MMS22L, WASHC4, CIPC, NSD2, RDH10, UBE3A, CCDC116, PTBP3, MINDY4, PARD3, EDA2R, MSRA, ARHGAP11A, JADE1,
FANCB, ENKD1, MRPL18, SEC23A, MEOX2, ADGRG2, CCDC61, LIG1, RTN4R, SENP8, CDCA2, GRIN3A, PCDHB2, C9, EEF1AKMT2, NDUFAB1, GUSB, RAD18, FNIP1, SH2D4B, MCM2, KLHL21, BEST3, ZNF474, PSAT1,
RNF150, FBP2, CSTF2, CLIP1, CFAP263, SLF1, ADAMDEC1, CDX2, VEPH1, FAM135A, HAUS1, PECR, RS1, TIAL1, IBSP, BCL9, CCDC85B, TIPIN, DKK4, LRRC8D, FADS3, BPIFA3, PFKM, CAPRIN2, FIRRM,
CUL4B, CNTLN, MS4A8, CAPRIN1, SEH1L, NKX2-8, FANCM, AQP2, ACVR1, LYPLA1, TENT4B, E2F6, FERMT1, RPF1, ZFHX4, EIF4G2, MEX3D, GINS1, MORN3, IDH3A, KXD1, KNOP1, EEA1, NT5M, MAN1A2,
TSLIG2, LUZP1, TRMT11, CBX5, PDGFRA, STT3B, FEM1B, ISOC1, OMD, NOL7, ZNF367, CNKSR2, HDLBP, DTNA, ASNS, GSTO1, TIMM8B, HBEGF, LTN1, TSPAN4, PRELID3B, NDC1, MCRIP2, PUSL1, TFB1M,
DUS2, CD163, DMD, TET3, TM9SF2, HAUS6, NUP155, CENPV, MCM5, BORA, GART, MMUT, PAQR4, GSTCD, NUP133, SMC5, LRRC58, XPOT, MRPL36, OR10A2, NME2, ARHGAP21, COMTD1, CYP2B6, PIEZO2,
MRPL40, STRAP, ZNF771, PUS1, BCL7A, TDP2, CNOT9, RFC2, COL4A6, GCAT, TOPBP1, UTP11, DCTPP1, HECW1, VPS26A, TBC1D24, BLOC1S6, TNNC1, KIF2B, DHPS, DARS2, DTL, PDCD2L, GUF1, FAM111A,
SLC43A3, TRAPPC13, AURKA, AMACR, MPZL3, SOAT1, SLFN12L, GLT8D1, MTRF1L, SGO1, NAGLU, ADAM22, TROAP, KPNA2, GOLIM4, HEG1, AP4S1, MSX2, KIF18A, SIVA1, AMD1, METTL9, ZDHHC3, EXOSC6, PRORP,
RAB2A, E2F1, GTF3C5, PRPH2, COPS3, UFL1, ZNF655, EPOR, UNG, RWDD2B, IPO9, KIAA1549, DRG1, AHCY, DIMT1, GRM6, FOCAD, RFC4, TOMM20, MALT1, KIF6, RCBTB1, SPIN4, TLK1, DLD
